Organism: Homo sapiens
Source: Harmonizome dataset LINCS L1000 CMAP CRISPR Knockout Consensus Signatures
Set type: gene perturbation
Association: gene-gene associations by differential expression of gene A following perturbation of gene B
Measurement: gene expression by L1000 assay

Increased expression (249):
HSPA1A GNAS ANXA3 LAMB1 CRYAB DDX21 CDA DKK1 PLAAT3 TFPI2 RET IRS1 TENT5A MGLL GPRC5A NRCAM SERPINB1 LCN2 RTN2 JAK1 SERPINB5 TSPAN8 PLIN2 PROM1 MMP1
LIPG ABCA8 FABP4 ZIC1 PPA1 PEG10 KLK11 MGP CXCL8 MX1 AZGP1 AMOTL2 ADO IER5 NUDT9 GCNT3 LGR5 SAMD4A L1CAM KLF6 MVP MAB21L1 CDV3 KLK10 TFF1
ATP1A2 C7 OLFML2A CKM PHLDA2 ARMCX1 APOD CLTB SLN TM4SF1 RGS5 LIMCH1 KLHL41 SYNM MFAP5 SWAP70 LGALS4 CEACAM6 ADIPOQ CEACAM5 TNNC1 ACTG2 PRSS3 PFKFB3 SRPX
NT5E FILIP1L CCNA2 MATN2 TNNI1 EIF6 MPDZ HSPB8 PLA2G2A PDLIM3 LAMA2 G0S2 WASHC4 FMO2 TIMP4 SPINK1 CYB5R2 NEAT1 SOX11 CEMIP UCP2 ALDH1A3 MTUS1 DNAJB6 ACTC1
S100P MEOX2 CASQ2 SFRP1 SFRP4 RHBDF1 TTN PDLIM5 MCM2 STMN2 PDZRN3 GATA6 MXRA5 CALCA FABP7 AHSA1 MICAL1 GPX3 PNN EHD1 ADH1B ELOVL2 ARHGAP29 DDX42 IGFBP6
LGALS3BP SCD5 GABRE FMOD RFTN1 NID2 EGR1 MYL11 EPHA2 OLFM4 VCL RHOBTB3 TSPYL5 MB LYN VPS37B INSM1 SCGB2A1 MET TNNC2 DCN SLC6A14 DHRS2 ZNF706 MBD2
ACTA1 INPP4B CEACAM1 ACKR3 PAPSS2 TRAF5 TCIRG1 CSRP3 AOX1 SKIC2 ART3 ADGRL2 TCN1 SMC1A MYBPC2 SMPX MYL1 CYTL1 DOCK9 AGT DES EPB41L4B ECM1 CYP1A1 CYTH1
ANK2 MYO6 TNMD ANGPT1 SSPN TRIO STS HACD1 PPARG SCGB1D2 GADD45A TIMP3 PRRG1 PELI1 SETBP1 ISL1 MYH11 RUFY3 NAV2 MARCKS KRT81 SMARCA1 DDR2 SPRY2 PALMD
KRT7 COL16A1 MYOM1 IFI6 PLIN1 TTC9 HNRNPA1 TNFRSF10B GAS1 MCAM EGFL6 MORC4 THBS4 KANK1 PTGIS ADGRE5 MYOZ2 ADM ABLIM1 GOLGA8H MIR22HG TUBB2B UTP3 CILP PHYH
DNAJA1 MAL CHGB SERPINA5 LRRFIP1 CSRP2 PLK2 TES ASPN RUNX1T1 ITIH5 PFKP CTSD CDKN1A IRAK1 GEM TPPP3 ARHGAP32 DAAM1 PLEKHM1 COL14A1 SHOX2 AREG PARD3

Decreased expression (247):
CPA3, TPSAB1, FGFR3, JCHAIN, PTGS2, SLC6A8, CSTA, COPS7A, VCAM1, PLCB1, CLU, TMEM106B, CHN1, DCXR, KRT5, BTK, FCER1A, TXNDC9, HSPB1, CCL5, CD9, CA2, SLC16A1, NRGN, CST3,
MT1F, ENTPD1, ECI2, PSPH, RFC5, SIRT3, APOBEC3G, ANO10, PON2, ENO2, STXBP2, SLC22A4, IDO1, MT1G, DHRS11, F13A1, CHKB, GZMA, THY1, MRPL40, APOC1, APOBEC3B, NDN, NSL1, HCRT,
GZMK, CD69, C1QA, PRDX2, GJA1, EAF2, S100A2, CST7, RPA3, MAT2B, MT1X, CXCL9, TENT5C, ARL4A, SLC15A2, MXI1, TRIB2, PSAT1, ALCAM, PDGFC, MDK, RNASE6, TMEM45A, GPR65, MCTP1,
PLTP, TXLNA, COMT, FCGR2B, RANBP1, ZDHHC4, EIF1AY, ZNF267, SLC44A4, TSC22D1, PRPS2, SNX10, MLF2, GOLPH3L, KLRB1, CTSB, AKAP7, POLE2, ERGIC3, MNDA, CXCL10, SLC2A4RG, RGCC, BNIP3, EPHX1,
PLAU, MRTFB, HIC2, NTRK2, PENK, SCGB1A1, TBL1XR1, CD48, FKBP1B, TGIF1, ADAMDEC1, PLD3, CDCA4, RNASE1, TP63, PRKCB, SPINT1, ASNS, SEMA4C, C1QB, SRGN, LSM2, SERPINA1, SLC25A1, SKIC8,
DRC9, CITED2, DNASE2, IL7R, KDM5D, CRYM, FBXO11, RBM3, ITGB3BP, ISCA1, CXCL13, DAZAP2, FECH, XCL1, LIPT1, COMMD8, RCAN1, XK, ACP5, EPHA4, LOXL1, GNPTAB, MS4A3, P2RY14, FCHSD2,
ZCCHC10, CLEC2B, LYZ, DRG1, TNFAIP8, ALDH18A1, SERPINE2, RGS1, GLOD4, TMEM14A, RNASE2, CPOX, DAXX, SLC1A4, GRB7, EVI2A, PFN1, DNAJB9, AK4, CD2, NDRG3, NPL, EXOSC4, ACP3, FBXO3,
TNFRSF9, NIPSNAP2, GCLC, APOC2, UBE2E3, SSX2IP, GLUD2, ARG2, MT1E, COPE, TFR2, R3HDM4, PLPPR1, HERPUD1, ATG5, BASP1, ENPP2, GPR183, AMMECR1, SORD, SERPINI1, KRT18, GCK, ZNF184, FCGR2A,
PPP2R5C, IL10RA, TMEM14B, YPEL1, OGFOD3, CASP4, CLEC4A, NXT2, CBR3, LY96, ATP6V1B2, MAPK1, SLC7A8, STIMATE, RBKS, MARCHF2, RBM38, RAD51AP1, ERLIN2, PCCB, RBX1, ORC4, SLCO4C1, H1-0, AQP9,
SDHAF3, WIF1, GET3, ANKMY2, BSG, HAT1, SAXO6, SOD2, MRPS18B, SIAH2, EVL, NUSAP1, NR3C1, SIAH1, SFN, SLAMF7, SUCLG2, THAP7, TSPAN6, RFNG, IRF2, SLC4A1

Gene list: LPAR3
lysophosphatidic acid receptor 3. This gene encodes a member of the G protein-coupled receptor family, as well as the EDG family of proteins. This protein functions as a cellular receptor for lysophosphatidic acid and mediates lysophosphatidic acid-evoked calcium mobilization. This receptor couples predominantly to G(q/11) alpha proteins. [provided by RefSeq, Jul 2008] (NCBI Entrez Gene Database, 23566)
Link: https://ncbi.nlm.nih.gov/gene/23566
